Mnase Titration Nucleosome Occupancy GSE78984 1
Mus musculus, Enrichr library RNAseq Automatic GEO Signatures Mouse

Study: GSE78984
Set type: genes differentially expressed between conditions of a GEO RNA-seq study

Up-regulated or higher (250):
Wipf1, Tet3, Sh3bgrl, Wdfy3, Erlec1, Man2a2, Zbtb20, Ildr2, Nf1, Plekhg1, Stard9, Fat3, Armcx3, Ccl2, Oxct1, Flnc, Dock10, Gria3, Ccdc88a, Abhd4, Trim16, Septin6, Itgb8, Slc4a4, Col3a1,
Zeb2, Aldh1l2, Loxl2, Pcdhb20, Scrg1, Emilin1, Ogn, Abca8b, Cdkn1c, Col6a1, Pea15a, Galnt10, Gpm6b, Ccnd2, Itih5, Chl1, Atp6-ps, Cnot6, Eid1, Pcyt1a, Clcn5, Shisa2, Kidins220, Commd3, Cdh2,
Rhoj, Fzd3, Dmd, Lrp1, Fbn2, Paqr8, Fam13a, Tmx4, Ptprg, Dchs2, St3gal1, Gm6166, Ube2j1, Pja2, Hmgn3, Pcdhb19, Bmpr2, Col6a2, Stard13, Mt3, Psap, Robo1, Plce1, Adgrf5, Podxl2,
Pcdhb12, Cask, Sardh, Syt11, Ak3, Dync1li2, Prkar1a, Prkca, Col4a1, Gm10157, Pfn2, Sox4, Pam, Clcn4, Arhgap42, Serpine2, Trio, App, Tshz2, Ptpn9, Itm2a, Purb, Frmd4a, Ccng1, Fam135b,
Nfia, 2510009E07Rik, Antxr2, Tmem176b, Adcy1, Gdf11, Il33, Emcn, Ncam1, Atrn, Dnajc3, Ndst1, Dock7, Elk4, Aldh1l1, Fbn1, Cep170, Lpl, Spry2, Creb3l2, Stox2, Wnt5a, Igf2r, Fap, Acat1,
Lama2, 9530068E07Rik, Amotl1, Bmp1, Ankib1, Acadvl, Add2, Erbin, Fmo2, Nacc2, Adamts12, Tm9sf3, Amfr, Cd81, Rassf2, Tusc3, Thbs2, Tgfbr3, Mbnl1, Ebf3, Tcf12, Nck2, Nfib, Itm2c, Gnas,
Rgma, P2ry1, Rora, Selenop, Mmp2, Acox1, Zfp629, Igdcc4, Hp1bp3, Scrn1, Pik3r3, Ppic, Scd2, Arnt2, Myo6, Gm38356, Igf2, Psd3, Fras1, Plk2, Mast4, Nxf3, Nin, Tnfaip1, Fads1,
Smoc2, Pogk, Pde10a, Tmod2, Fam168b, Akt1, Mgst1, Fndc3b, Pla2g7, Ebf2, Top2b, Enho, Cpd, Plpp3, P3h4, Rhobtb3, Afap1, Trib2, Fkbp14, Fabp5, Rgl1, Kdelr2, Sorcs2, Dpp8, Ttpal,
Grik2, Selenon, Septin4, Sgcb, Ano3, Ugp2, Evi5l, Col11a1, Bmi1, Spag9, Slitrk1, Hmcn1, Col6a3, Cdc50a, Pcdhb11, Nid1, Plat, Arhgef12, Dclk2, Adgrl3, Tmem9b, Cd99l2, Pcdh9, Slc1a2, Anxa6,
Ptprj, Spry1, Skida1, Phactr2, Dcx, Wdr13, Pcdh11x, Hlf, Hook3, Pcdhb14, Tcaf1, Snx33, Slc25a4, Fbf1, Lum, Csgalnact1, Srgap3, Nptn, Pcdh17, Plagl1, Tcf4, Mlc1, Tmem176a, Tmtc2, Gm20162

Down-regulated or lower (250):
Spaar, Hook2, Pou2f1, Emb, Hook1, Msh6, Hck, Epha1, Kcnj3, Mkrn1, Ripk4, Pim2, Fgf4, Ccne1, Chmp4c, Usp7, Tcof1, Zfp42, Ccnf, Zscan4f, Jade1, Triml1, CAAA01093181.2, Gm13394, Cdh3,
Stx3, Gcnt2, Nup160, Spint2, Afdn, Plcg2, Nanog, Dsp, Ubr7, Bms1, Cripto, Hmgxb4, Serpina3i, Iars1, H2bc4, Tex19.1, Zfp985, H3c4, Slc7a7, Zfp997, Trap1a, Oxsr1, Lrp2, Manba, Utp14a,
Adarb2, Tdh, Ranbp17, Fem1b, Epcam, Dnmt3b, Trim6, Zfp988, Itpk1, Pou5f1, Rbmxl2, Zfp459, Terf1, Pitx2, Hspb1, Map7, Dsg2, Bnip3, Bex1, Zfp850, Mtmr14, Sfmbt2, Trim71, Or6x1, H3c10,
Hic2, Dppa5a, Plac8, Herc4, Gart, Prl2c2, Lefty1, Dnmt3l, Syce2, Sfn, Urb2, Ccdc7b, Ly75, Zfp980, Lbr, Tcl1, Nodal, Mcm6, Bst2, Asns, Fbxo5, Nopchap1, C2cd5, Hsf2bp, Gm17067,
GM13225, Bcl2l14, Krt18, Mreg, Snrpg, Zdbf2, Pdk1, AU018091, Pim3, Bub1, Pcnt, Lars1, Gnat1, Tfcp2l1, Set, Nup62, Fam162a, Trh, Gm7336, Rbx1-ps, Phc1, Apoe, Gdf3, Pkp3, Cmah,
Polr3g, Sall4, F2rl1, Mtf2, Spint1, Flnb, Usp28, H3c11, Zfp534, Gabrp, Slc25a13, St14, Msh2, Zfp978, Pfkl, Rhpn2, Dtx3l, Cdh1, Mtmr7, Helb, Rex2, Camsap3, H3c3, Eif4a2, Trim25,
Utf1, H2ac13, Slco4c1, Eed, Gm8935, Gm8186, Alg13, Gm13034, Cd9, Adk, Enah, Orc1, Krt8, Ticrr, Urah, Dnajc6, Clca4a, Zscan10, Anln, Plekhf2, Gbp2b, Gm2128, Adgre1, Esrrb, Mcm3,
Trim28, Arid3b, H2ac4, Lyar, Kdm4c, Tdrd12, Tjp3, Jarid2, Bclaf3, Dppa3, Lin28a, Grem1, Slc35f2, Arhgap45, Npm1, Rab11fip4, Mdn1, Ly6g6e, Ung, Hmgb2, L1td1, Zfp1005, Akr1b1, Wiz, Serpine1,
Stmn2, Tex14, Me2, Grb7, Slc2a3, Sgk1, Rif1, Ap1m2, H2ac12, Zfp998, Sephs2, Gbp2, Nr0b1, Pfkp, Morc1, Nr6a1, Diaph1, Prdm14, H3c8, Dppa4, Tet1, Triml2, Zfp986, Krt17, Psma8,
Cd59b, Sinhcaf, Mtcl1, Ldha, Cyb5r1, H2ac11, H2bc12, Sin3a, Hltf, Stxbp2, Uba2, Nlrp12, Xrcc5, Lefty2, H2bc22, Cgn, Fbxo15, Nampt, Slc16a3, Klf8, Cul4b, Krt19, Nop58, H4c18, Rnf17
